# Elimusertib hydrochloride_SW 900

Organism: Homo sapiens
Source: Harmonizome dataset Tahoe Therapeutics Tahoe 100M Perturbation Atlas
Set type: drug perturbation
Association: gene-drug perturbation associations by differential expression of gene following drug perturbation
Measurement: gene expression by RNA-seq

Elimusertib hydrochloride perturbation in SW 900 cell line (Tahoe Therapeutics)

Increased expression (100):
CRIM1 EXT1 GALNT2 PPP1R15A ZSWIM6 STC2 MYH9 VEGFA APLP2 ANKRD28 FNDC3B SOD2 FTH1 MYOF SPTBN1 CFB PELI1 FLNA ATP2B4 HNRNPA1 VIM AOPEP TGFB2 PLOD2 SIRT1
NFE2L1 SFTPA2 HERC4 ENAH ARID5B PLEKHA5 TRIO CD109 NXN HILPDA RAB10 RNF213 SIK3 ARHGAP42 FOSL2 CALR SLC7A2 ATF3 PABPC1 DSCAM RFX2 TNS3 SEMA3C HIVEP2 ELF3
HSPA1A FAT1 RASAL2 ATF4 ARRDC3 ETS1 NR3C1 HYOU1 NPM1 PRKCSH DUSP16 IRS2 CANX SLC6A6 HSP90AB1 OS9 AGPAT4 DSTN SIK2 EIF4G1 SPIDR MBNL2 CEP250 NEDD4L KCNK1
ABCA1 LIFR SEPTIN9 FAM13A GLUL NOVA1 ZNF608 ZNRF1 SH3BP4 EIF2AK2 PPARG CHD3 SPTAN1 CHST11 DST GADD45A ADAR GPRC5A TUFT1 MTUS1 PLK2 MMP13 RASEF PLPP3 NFE2L2

Decreased expression (100):
PTGS2 NRG1 GAPDH CYP1B1 HMGA2 ITGA1 FN1 ITGA2 CXCL8 ASPH DCBLD2 TMSB10 HSP90B1 MT2A SYT1 RBPJ FTL SQSTM1 TMEM156 TPT1 NDRG1 GRB10 HSPA5 GLIS3 PTMA
PHLDA1 S100A6 NAMPT IER3 HLA-B TMSB4X RPL35A ZC3HAV1 APBB2 EFNA5 TFPI2 ETV1 HMGA1 EGR1 TAS2R14 HIF1A HIPK2 GNAS IFI27 MCTP2 RICTOR ACTG1 MBD5 PLCB1 RPS24
TBC1D8 EREG DUSP6 PELO SOS1 RAI14 RPL26 RASSF8 RPL31 PTK2 SPAG9 HPCAL1 TOP1 RPS21 MAP4K4 BIRC6 SLC35F3 SMURF2 SLC20A1 MKLN1 KCNQ5 POLR2A RBM39 RPL34 TGFA
SPDYA RPL37A FNBP1 RPLP1 FAM20C ERRFI1 ZBTB20 GBE1 POTEF ARPC2 TMEM263 CDCP1 SEC31A ZNF217 RAB7A CNIH3 RPL9 NRIP1 NT5E VMP1 RABGEF1 CNOT2 TENM4 ARF1 NPAS2
